Genes Up-Regulated In Astrocytes Of HD Patients Vs Control PMID32681824
Homo sapiens, Enrichr library HDSigDB Human 2021

Study: PMID:32681824
Set type: gene signatures collected for Huntington's disease research
Resource: https://www.hdinhd.org/

Genes (723):
ARL15, SLC22A15, EGFR, CERCAM, RAB11FIP3, ITPKB, DNAJB1, ZER1, HSP90AB1, CSMD3, NPAS2, SPARC, CNN3, THRB, PIP4K2A, FOXK1, RETREG1, OSBPL3, COLEC12, TCF25, MYOF, CRTC1, LPP, MT-ND1, ZFAND3,
LDLR, SLC7A5, CPEB1, CHURC1-FNTB, MAP1A, ABCA2, GPR135, SDK1, GSE1, RHOQ, ST18, SNED1, PKP4, CCDC85A, PNPLA6, PLCD3, LSMEM1, MAOB, ABCC4, ENAH, ABHD3, LENG8, CAMK1D, PACS1, SLC44A1,
PDK3, MAP4K5, KLHL13, ABI3BP, ZBTB46, SH3PXD2A, SH3GL1, KCNJ3, CHORDC1, MYRF, PTPRS, CDK19, HS6ST1, STXBP1, HSP90AA1, FBXO32, PLEKHH1, SMARCA4, NFIC, IGFBP5, COL8A1, RBM14-RBM4, GALNT13, PLCB4, SPOCK3,
HACD2, CSMD1, FGFR1, RTN4, AGAP3, CAP2, ANAPC16, PADI2, CERS6, FMN2, CALD1, CSF1, DNMT3A, BNC2, TPM4, MBNL2, NEBL, PRR16, SUFU, ADCY8, ZDHHC14, GRK3, SLC38A2, DNM2, KITLG,
PDE1C, TANC1, TMEM184B, MEF2D, HMGB1, GMPR, WNK2, STX8, DHFR2, TCP11L2, PRKAR2A, LTBP1, STAT3, CFAP44, ZFP36L1, NHS, TMEM38A, HVCN1, ABR, RASSF8, SLC39A14, ATP9A, SSBP3, EBF4, GLIS3,
CDH23, ARHGAP1, SLC39A12, SHROOM4, TTLL7, DOCK9, DHRS3, SMOC1, PLA2G4C, LRRN1, SLAIN1, DAAM2, RUNX1, FRY, BRD4, P3H2, ARHGEF10L, KIAA1671, CFAP54, ALKBH5, ABLIM1, AGPAT4, TSHZ2, NMT1, ANK2,
TIAM1, SORCS3, SAMHD1, PLCL1, VCAN, CD44, MATN2, RPS6KA2, ZNF516, EFHD1, PEX5L, SYNM, KDM4B, CAB39L, FKBP5, ASTN2, ERGIC1, TMEFF2, CLMN, SLC16A9, SYNDIG1, TNRC6B, PDE4DIP, SLC27A1, CLASRP,
PRKY, BCL2L1, PKNOX1, SKI, EGLN3, TENM4, SMAD9, DOCK10, CERS4, ANK3, XPR1, BNIP3L, NPEPPS, CCT4, FAM193A, TNRC18, ZNRF1, COL4A2, KDM4C, SYNJ2, DOCK3, NR4A1, CUX1, AR, AHDC1,
PDZRN4, SMC5, FAM20C, DHFR, CLIC4, MAP1B, ATOH8, CCDC3, PTPRD, AGAP1, TESK2, SIPA1L3, MOBP, PPP1R15A, DNER, DHRSX, STARD13, SPP1, KIRREL3, MRAS, RBPMS, HS6ST3, DGKB, CTBP2, RPGR,
ARHGAP6, NUPR1, NOL4L, CTNNA2, HSPA4L, KYAT1, MRC2, NCS1, SRPX, GPT2, GPRC5B, ITPK1, SLC7A1, BCR, PARD3, KCND2, RPS6KA5, NLGN1, SGK1, TNXB, DNAJC6, CFAP47, SCD, HIPK2, CUEDC1,
ST3GAL6, ATP10B, ERBIN, HSPA1B, MAN2A1, PAM, ELN, SLC26A3, HDAC4, MAPT, PLEKHG3, SNX29, PLCG2, AK5, AEBP1, ECE1, SRGAP2, PEAK1, FOSL2, PLOD1, TGFB2, LRRC1, COL4A5, RASGEF1A, ZBTB7C,
ROBO2, SLC25A29, RAMP1, GYS1, RABL6, PPFIA2, PTOV1, SMAD1, CHST11, RIN2, MYH9, PTPRK, SLC24A2, SERPINI2, TRPM3, FIGN, CNTN3, USP54, ARHGAP39, NEDD4L, HSP90AB3P, MT-CYB, ARID1A, MTUS1, RILPL1,
SCN1A, SPSB1, ATRNL1, KCTD13, TANC2, CCDC62, EPHA5, SNX25, STARD3, MTHFD1L, METRN, TBC1D8, IFRD1, KIAA1217, FOS, ADGRL1, BANP, RIMS1, ARID5B, ST6GALNAC3, TIAM2, SIPA1L1, ADCY9, LMNA, RHBDD1,
SH3BGR, BOC, PHYHD1, CDR2, CNTNAP4, BAIAP3, FAM135B, ST6GAL1, GRIK4, FANCC, NFIX, MOB1B, FRYL, MGAT5, PPP1R12B, MAPKAPK2, MYO1D, AGFG2, SYTL4, CACNA2D3, SPAG1, MOB3A, TNC, DEAF1, TMTC2,
AP3D1, EXPH5, PRRX1, LRP2, PLCE1, TOB2, MARK4, STK40, DNAJB2, SORBS1, GFAP, UGT8, TLN2, FAM107B, KLF6, LARP1, PRDM16, HPCAL1, RTN3, EMP1, MT-CO2, GAB1, GNB1, ANXA11, OSBPL1A,
ARMC3, PRKAG2, RUVBL2, ENSA, FTO, PTPRE, DEPTOR, PRKD1, FRMPD3, ANKRD44, SLC47A1, LRSAM1, ARHGAP42, POLR2F, PPCDC, RNF216, WDR49, INF2, RFX3, GFPT2, CPNE2, BAG3, RANGAP1, AGO2, BACE2,
CRB2, KANK1, ANO4, SSH2, MAP3K14, EPB41L1, AQP1, CRK, GPC6, OTUD7B, MT-ATP6, WDFY2, DPF3, HDAC5, MT-ND3, SAMD11, RAPGEF1, MYO5C, SASH1, MGRN1, SND1, TMEM144, STIP1, DCAKD, MAFF,
RNF220, NOS1AP, CREBBP, SLCO1A2, SPOCK1, DPP10, PLP1, USP6, CXXC5, RTN1, GBE1, KAZN, AHNAK, PLEC, MYO1E, MAN1C1, FAM219A, RXRA, DIP2B, ANGPT1, ABCA8, ITGA2, SLC38A1, ANKRD11, HPSE2,
FBXO2, ACTN1, DIXDC1, RHPN1, LRAT, PTGES3, HSPB8, TTN, NTNG1, ABCC1, SLC6A9, ADAMTSL3, TRIM56, PLD1, PRRC2C, SRCIN1, HSPA4, NUFIP2, KIF6, ZHX2, ATP1B1, DPYSL3, MT-CO3, BCL6, VGLL4,
SNCA, RGMA, INSR, INPP5B, KANSL1, ARHGEF3, KIF1A, PLEKHA5, TNRC6A, USP32, MTURN, RAI1, JUN, NAV2, NAIP, DNAJA1, ATP1B3, ACTN4, EGF, GEM, MOB3B, PLXDC2, PRKCA, MT-ND5, COL19A1,
MAPKBP1, UHRF2, SERINC5, SRRM2, KIF5C, GRK5, CHST5, C2CD2, SFMBT2, TF, IRS2, BID, INO80D, ACTN2, DCLK1, SAMD12, PCSK6, TNXA, SH3GL3, ACAP3, SLCO3A1, TFDP2, ANLN, CTNNA3, ELMO1,
C3, PDS5A, TLE4, WDR45, HSP90AA4P, SNTB1, DPYD, KCNH8, ST8SIA1, ADCY2, CSRP1, RASGEF1B, CHMP6, CP, ASCC1, RCAN2, PRKX, SLC39A11, MYRIP, SAMD4A, MFSD11, PFKFB3, PKD1, CASTOR2, PRUNE2,
FRMD4B, RYR1, GRIP1, ZNF536, HSPB1, DPYSL2, CHST15, ADIPOR2, MT-CO1, UBE4B, MAML2, DDR2, PDE1A, SLC27A6, LAMP2, PRPSAP1, RNF19A, DSCAML1, MAML3, PRKCE, RASL12, ZBTB20, SYNPO2, FAP, SLC30A10,
MICAL3, NRXN3, TNR, HIP1, PIEZO2, AP2A2, GRIN2A, MAD1L1, HSPH1, ARHGAP10, FBXO42, SLC5A11, SLC47A2, JAKMIP3, DNAJB6, DNAJC5, CREB5, RAD9A, LDB2, LINGO1, MACROD1, AUTS2, CD22, VOPP1, ZMIZ1,
STAG1, PIRT, TCF7L1, ARHGEF4, MRPS6, JDP2, SLC24A4, MT-ND4, WWOX, DGKD, KCNN3, P2RX7, CDKL1, DLGAP1, XYLT1, LHFPL6, IL1RAPL1, COL27A1, DPP6, SNX29P2, DOCK1, ELOVL5, LAMA2, TPST1, TIMP2,
CHST6, CLIP2, RGS6, MT-ND2, CASTOR3P, TBCD, CNTN2, PDS5B, EYA2, SSBP2, RAPGEF4, LARGE1, ITGB8, APOLD1, KCNE4, NFASC, HMBOX1, YAP1, PLCXD3, MYO9B, CASK, ATF3, KCNMA1, WHRN, SORT1,
RFX2, MT-ND4L, BMPR1A, CCDC40, CACNA1D, TGFBR3, LHFPL2, SLC7A2, PC, ENPP2, PITPNM2, CD99, TMTC1, SERPINH1, LMNTD1, IGFBP7, FXR1, B3GAT2, GALNT15, FNTB, YPEL2, SLC7A11, RFX4, SRGAP1, PFKP,
SHC2, TSLIG1, YWHAQ, ZBTB16, PLOD2, RFTN1, TNS1, GTF2IRD1, STK32A, CAMK2D, UBE2R2, RBM14, NRG3, ELOVL7, KCNMB4, QDPR, CMTM4, APBA2, DAPK1, MBP, CNTNAP2, MIB1, TCEA3, ZNF704, DIP2C,
IRAK2, OSBP2, SEMA3D, CDK18, FOXN3, SLC20A2, APP, BAIAP2, RGS9, IGF1R, EDIL3, CNTN1, MAP7, PI16, BCAS1, L3MBTL4, KIF13A, B3GALT5, HDAC9, RAPGEF5, PXK, UST, TECR
